# piperacetazine

Organism: Homo sapiens
Source: DSigDB
Evidence: expression signature from Connectivity Map microarrays

Down in HL60 cells (1):
- APP (amyloid beta precursor protein)

Up in MCF7 cells (6):
INSIG1, KLHL24, CCNG2, LPIN1, SQLE, HMGCS1

Up in PC3 cells (5):
- MSMO1 (methylsterol monooxygenase 1)
- FGFBP1 (fibroblast growth factor binding protein 1)
- NDRG1 (N-myc downstream regulated 1)
- HMGCR (3-hydroxy-3-methylglutaryl-CoA reductase)
- INSIG1 (insulin induced gene 1)
